Gene set: CPC007 HT29 24H-BRD-K22215695-10.0
Species: Homo sapiens
Database: Enrichr library LINCS L1000 Chem Pert
Set type: genes differentially expressed after treatment with a drug or compound
Resource: https://clue.io/

Up-regulated or higher (65):
- TJP1 (tight junction protein 1)
- ZNF79 (zinc finger protein 79)
- IFT81 (intraflagellar transport 81)
- CDHR1 (cadherin related family member 1)
- NRIP3 (nuclear receptor interacting protein 3)
- CTDP1 (CTD phosphatase 1)
- KLHL20 (kelch like family member 20)
- ZZEF1 (zinc finger ZZ-type and EF-hand domain containing 1)
- ZYX (zyxin)
- PPFIBP2 (PPFIB scaffold protein 2)
- FOXM1 (forkhead box M1)
- PHC1 (polyhomeotic homolog 1)
- ZPBP (zona pellucida binding protein)
- PPIA (peptidylprolyl isomerase A)
- POLR1HASP (POLR1H antisense, pseudogene)
- OR10J1 (olfactory receptor family 10 subfamily J member 1)
- IDUA (alpha-L-iduronidase)
- JUN (Jun proto-oncogene, AP-1 transcription factor subunit)
- ADAM18 (ADAM metallopeptidase domain 18)
- ZP2 (zona pellucida glycoprotein 2)
- ANK1 (ankyrin 1)
- GUCY1B1 (guanylate cyclase 1 soluble subunit beta 1)
- YIPF1 (Yip1 domain family member 1)
- NR2E3 (nuclear receptor subfamily 2 group E member 3)
- ZNF132 (zinc finger protein 132)
- ABR (ABR activator of RhoGEF and GTPase)
- ZMYM6 (zinc finger MYM-type containing 6)
- CDKL3 (cyclin dependent kinase like 3)
- BIRC3 (baculoviral IAP repeat containing 3)
- IFNW1 (interferon omega 1)
- BTF3P11 (basic transcription factor 3 pseudogene 11)
- DYNC1LI2 (dynein cytoplasmic 1 light intermediate chain 2)
- ZRSR2 (zinc finger CCCH-type, RNA binding motif and serine/arginine rich 2)
- ZNHIT6 (zinc finger HIT-type containing 6)
- TBC1D1 (TBC1 domain family member 1)
- ETAA1 (ETAA1 activator of ATR kinase)
- IL16 (interleukin 16)
- RTN3 (reticulon 3)
- CRYGB (crystallin gamma B)
- HUS1 (HUS1 checkpoint clamp component)
- TCF12 (transcription factor 12)
- GABRA6 (gamma-aminobutyric acid type A receptor subunit alpha6)
- ZNF783 (zinc finger protein 783)
- CALY (calcyon neuron specific vesicular protein)
- DAPK1 (death associated protein kinase 1)
- NRP1 (neuropilin 1)
- ULK2 (unc-51 like autophagy activating kinase 2)
- ESYT1 (extended synaptotagmin 1)
- FZD9 (frizzled class receptor 9)
- DKFZP434A062 (uncharacterized LOC26102)
- ACTL7A (actin like 7A)
- CTRB2 (chymotrypsinogen B2)
- ZNHIT3 (zinc finger HIT-type containing 3)
- CTDSP1 (CTD small phosphatase 1)
- ZNF839 (zinc finger protein 839)
- TM9SF1 (transmembrane 9 superfamily member 1)
- FAM120A (family with sequence similarity 120 member A)
- IL12A (interleukin 12A)
- IGFBP1 (insulin like growth factor binding protein 1)
- ZSCAN16 (zinc finger and SCAN domain containing 16)
- DTX2 (deltex E3 ubiquitin ligase 2)
- ZNHIT1 (zinc finger HIT-type containing 1)
- ZNHIT2 (zinc finger HIT-type containing 2)
- ZSCAN12 (zinc finger and SCAN domain containing 12)
- NOX1 (NADPH oxidase 1)

Down-regulated or lower (20):
AOX1, ARSL, ASPN, ATP9A, BABAM2, CAPRIN1, CDK17, CTDSP2, FAM149B1, GHITM, IFNA2, KIF5C, KLHL21, KPNA6, NPC1, NQO2, OPLAH, PGRMC1, ZNF443, ZWINT
